# Sapanisertib_MIA PaCa-2

Organism: Homo sapiens
Source: Harmonizome dataset Tahoe Therapeutics Tahoe 100M Perturbation Atlas
Set type: drug perturbation
Association: gene-drug perturbation associations by differential expression of gene following drug perturbation
Measurement: gene expression by RNA-seq

Sapanisertib perturbation in MIA PaCa-2 cell line (Tahoe Therapeutics)

Increased expression (100):
GBE1, RPS12, RPL37A, RPS19, RPL35A, RPL36, RPS3, RPS8, RPL26, PSD3, ASAP1, RPL12, RPL31, TPT1, RUNX1, RPLP2, CMIP, RPS6, RPS27, RPL17-C18orf32, RACK1, CADM2, RPL27, RPS27A, RPL23,
RPS17, IMMP2L, RPL18, RPL35, RPL36A, RAPH1, RPS13, RPLP1, RPL38, RPS10, GPHN, ZSWIM6, RPS4X, RPS29, RPL28, WWTR1, RPL34, RPL37, NT5E, RPL9, RPS25, CXCL8, ZBTB38, RPS16, KCNMA1,
PODXL, RPL27A, RPS14, ARFGEF3, RPL5, RPL19, RPS2, SDCCAG8, SLCO1B3, EEF2, AREG, EEF1A1, SEC24A, HIVEP2, HSPA8, ASAP2, NFKBIA, IQCJ-SCHIP1, ETS1, MGAT5, NFKB1, BICD1, ADARB1, CSMD3, AGTPBP1,
AGAP1, RPS21, ZFAND3, RPS28, SUPT3H, ZDHHC14, EIF4G3, RPL10A, RABGAP1L, RPL13A, SLC25A37, TTC3, FER, FNDC3B, PDE10A, ANK2, RPS20, GMDS, NTSR1, RPL7A, ABTB2, SAMD4A, MYCBP2, RPS7, RPS24

Decreased expression (100):
- GAPDH (glyceraldehyde-3-phosphate dehydrogenase)
- VIM (vimentin)
- PTMA (prothymosin alpha)
- GPRC5A (G protein-coupled receptor class C group 5 member A)
- HSP90B1 (heat shock protein 90 beta family member 1)
- PABPC1 (poly(A) binding protein cytoplasmic 1)
- TMSB4X (thymosin beta 4 X-linked)
- SLC38A2 (solute carrier family 38 member 2)
- MAP1LC3B (microtubule associated protein 1 light chain 3 beta)
- CENPF (centromere protein F)
- TOP2A (DNA topoisomerase II alpha)
- ERRFI1 (ERBB receptor feedback inhibitor 1)
- NUCKS1 (nuclear casein kinase and cyclin dependent kinase substrate 1)
- DLG1 (discs large MAGUK scaffold protein 1)
- RAB7A (RAB7A, member RAS oncogene family)
- SPAG9 (sperm associated antigen 9)
- ERO1A (endoplasmic reticulum oxidoreductase 1 alpha)
- EZR (ezrin)
- HSPA5 (heat shock protein family A (Hsp70) member 5)
- TM4SF1 (transmembrane 4 L six family member 1)
- TXNIP (thioredoxin interacting protein)
- ADGRG6 (adhesion G protein-coupled receptor G6)
- POTEF (POTE ankyrin domain family member F)
- SMC4 (structural maintenance of chromosomes 4)
- JMJD1C (jumonji domain containing 1C)
- SEPTIN7 (septin 7)
- SCD (stearoyl-CoA desaturase)
- HNRNPA2B1 (heterogeneous nuclear ribonucleoprotein A2/B1)
- ACTG1 (actin gamma 1)
- BRWD1 (bromodomain and WD repeat domain containing 1)
- XPO1 (exportin 1)
- OGA (O-GlcNAcase)
- KLF6 (KLF transcription factor 6)
- UBC (ubiquitin C)
- SRGN (serglycin)
- AHNAK (AHNAK nucleoprotein)
- ANXA1 (annexin A1)
- RASSF8 (Ras association domain family member 8)
- MKI67 (marker of proliferation Ki-67)
- NFAT5 (nuclear factor of activated T cells 5)
- TOP1 (DNA topoisomerase I)
- ZMYND8 (zinc finger MYND-type containing 8)
- KHDRBS1 (KH RNA binding domain containing, signal transduction associated 1)
- WASF2 (WASP family member 2)
- KLHL24 (kelch like family member 24)
- WARS1 (tryptophanyl-tRNA synthetase 1)
- DEK (DEK proto-oncogene)
- EIF1 (eukaryotic translation initiation factor 1)
- ANLN (anillin, actin binding protein)
- ARL6IP1 (ARL6 interacting reticulophagy regulator 1)
- SMG1 (SMG1 nonsense mediated mRNA decay associated PI3K related kinase)
- S100A10 (S100 calcium binding protein A10)
- MYOF (myoferlin)
- PHIP (PHIP subunit of CUL4-Ring ligase complex)
- GLG1 (golgi glycoprotein 1)
- TMEM123 (transmembrane protein 123)
- SBF2 (SET binding factor 2)
- TPR (translocated promoter region, nuclear basket protein)
- YWHAZ (tyrosine 3-monooxygenase/tryptophan 5-monooxygenase activation protein zeta)
- ZNF217 (zinc finger protein 217)
- PDIA3 (protein disulfide isomerase family A member 3)
- MIS18BP1 (MIS18 binding protein 1)
- SMURF1 (SMAD specific E3 ubiquitin protein ligase 1)
- BIRC6 (baculoviral IAP repeat containing 6)
- RBM39 (RNA binding motif protein 39)
- ITGB1 (integrin subunit beta 1)
- POLR2A (RNA polymerase II subunit A)
- CANX (calnexin)
- PHLDB2 (pleckstrin homology like domain family B member 2)
- WDR45B (WD repeat domain 45B)
- ZNF292 (zinc finger protein 292)
- MATR3 (matrin 3)
- H1-0 (H1.0 linker histone)
- ECT2 (epithelial cell transforming 2)
- STAT1 (signal transducer and activator of transcription 1)
- MLLT10 (MLLT10 histone lysine methyltransferase DOT1L cofactor)
- ARID4B (AT-rich interaction domain 4B)
- TRA2A (transformer 2 alpha homolog)
- ADAM17 (ADAM metallopeptidase domain 17)
- ANKRD28 (ankyrin repeat domain 28)
- CD44 (CD44 molecule (IN blood group))
- GCLM (glutamate-cysteine ligase modifier subunit)
- ATXN2 (ataxin 2)
- IFIT2 (interferon induced protein with tetratricopeptide repeats 2)
- RTN4 (reticulon 4)
- EIF4A1 (eukaryotic translation initiation factor 4A1)
- SLC4A7 (solute carrier family 4 member 7)
- KDM3A (lysine demethylase 3A)
- SMCHD1 (structural maintenance of chromosomes flexible hinge domain containing 1)
- TMSB10 (thymosin beta 10)
- ERBIN (erbb2 interacting protein)
- MAP3K2 (mitogen-activated protein kinase kinase kinase 2)
- FMNL2 (formin like 2)
- DYNC1H1 (dynein cytoplasmic 1 heavy chain 1)
- ADAR (adenosine deaminase RNA specific)
- RAI1 (retinoic acid induced 1)
- IQGAP1 (IQ motif containing GTPase activating protein 1)
- NCOR1 (nuclear receptor corepressor 1)
- SRPK2 (SRSF protein kinase 2)
- SYNE2 (spectrin repeat containing nuclear envelope protein 2)
